# Genes Up-Regulated In dSPNs Of HD Patients Vs Control PMID32681824

Organism: Homo sapiens
Source: Enrichr library HDSigDB Human 2021
Set type: gene signatures collected for Huntington's disease research
Resource: https://www.hdinhd.org/

Genes (370):
ABCA1, ABCA2, ABHD3, ABR, ACACA, ACAP3, ACOT7, ADAMTSL1, ADAP1, ADARB2, ADD3, ADGRB3, ADGRL1, ADGRL2, AGAP3, AKT3, AMER2, ANK3, ANKRD24, ANKRD44, ANO4, APOLD1, APP, ARHGDIA, ARHGEF26,
ARID5B, ASPNAT, ASTN1, ATP2B4, ATP6V0A1, ATP6V0B, ATP6V0D1, AUTS2, BAIAP2, BAIAP3, BASP1, BBX, BCOR, BID, BMPR2, BNC2, BOK, BRINP2, BRINP3, BSG, C1QTNF4, CADM1, CAMKV, CAP2, CASTOR2,
CASTOR3P, CCDC6, CCND3, CD81, CDC50A, CDH20, CDK18, CDKN2A, CELF2, CEND1, CERCAM, CERS4, CERS5, CFAP161, CLIC5, CLIP2, CLMN, CLU, CLVS2, CNTN4, COL19A1, CPEB3, CRK, CRTC1, CSMD1,
CSRP1, CTXN1, CXXC4, DCDC2C, DCHS2, DEAF1, DHFR, DHFR2, DIP2B, DNAJB1, DNAJB2, DNAJC5, DNAJC6, DOCK11, DOCK5, DPP7, DPYD, DRC8, DRD1, DSCAM, EFHD1, EFNA5, ELK1, ENAH, ENTPD6,
FAIM2, FAM222B, FBXL20, FBXO42, FCHSD2, FHIP1A, FLRT2, FMNL2, FOXN3, FOXO3, FOXP1, GAB1, GAB2, GAB4, GABPB2, GABRB1, GALNTL6, GAPDH, GDA, GFAP, GIT1, GLDN, GLRA2, GLRA3, GNAI1,
GNG3, GRIA4, GRIK5, GRIN1, GRIN2A, GRINA, GRIP1, HAPLN2, HIPK1, HPCAL4, HRH3, HSP90AB1, HSP90AB3P, HSPA12A, HSPA13, HSPB1, IGF1R, IKZF2, INF2, INO80D, INSR, IP6K2, IRF2BP2, IRS2, JUND,
KANK1, KANSL1, KATNAL2, KCNF1, KCNH5, KCNIP4, KCNJ6, KDM2A, KIF3C, KLF12, KLF5, KLHL24, LAMA2, LENG8, LHFPL2, LIMCH1, LIN7A, LINGO1, LMAN2L, LMTK1, LPP, LRRC4C, LY6E, LY6H, MAGI2,
MAML2, MAP2, MAPK3, MAPK8IP1, MAPK8IP2, MAPKBP1, MAT2A, MBOAT7, MBP, MCTP2, MGRN1, MIB1, MID1, MID2, MITF, MKLN1, MLF2, MLLT3, MMD2, MOBP, MPDZ, MRAP2, MRPS6, MT-ATP6, MT-ATP8,
MT-CO1, MT-CO2, MT-CO3, MT-CYB, MT-ND1, MT-ND2, MT-ND3, MT-ND4, MT-ND4L, MT-ND5, MT-ND6, MTCH1, MTUS1, MVD, MYRF, NCDN, NCS1, NDRG2, NDUFS7, NFIA, NFKBIZ, NREP, NRXN2, NRXN3, NTRK2,
NUFIP2, NXN, NYAP2, PAPOLA, PARP8, PBX1, PCDH11X, PCDH11Y, PCDH17, PCDH7, PCDH9, PCSK1N, PDE4B, PDZD4, PEX5L, PGM2L1, PHYHIP, PLCB4, PLCG2, PLPPR2, PLXNB1, POR, PPFIA3, PPM1E, PREX2,
PRKAR1B, PRKCG, PRLR, PRNP, PSD, PTGES3, PTK2B, PTMS, PTOV1, PTPN9, PTPRD, PTPRK, QKI, QRICH1, QRICH2, RALYL, RANGAP1, RAPGEF3, RAPGEF4, RASD1, RASD2, RASGEF1B, RBFOX1, RBMS3, REEP2,
RFX3, RGS6, RHBDD2, RHOT1, RIT2, RNF220, ROBO2, RORA, RTN3, RXFP2, SCAMP5, SELENOW, SEMA6A, SESN3, SEZ6L, SFMBT2, SGTA, SKAP2, SLC22A17, SLC26A3, SLC27A6, SLC30A10, SLC35F1, SLC39A11, SLC44A1,
SLC7A11, SLCO1A2, SMARCA2, SNPH, SNX3, SNX31, SNX6, SRCIN1, ST18, SUN2, SYNPO, SYT1, SYT11, TAPBP, TBC1D1, TCF12, TCF4, TECR, TEF, TENM4, TF, THY1, TIAM1, TIAM2, TLL1,
TMEM117, TMEM132C, TMEM38A, TMEM47, TMEM59L, TMEM63B, TMTC1, TMTC2, TNR, TOB1, TOGARAM2, TPI1, TRAP1, TRPM3, TSHZ2, TSLIG1, TSPYL1, TSPYL6, TTC39B, TUBA1C, UBE2H, UBE2M, UBE2R2, UBE2Z, UHRF2,
UNC5C, USP54, WIPF1, YJEFN3, YPEL1, YWHAG, ZBTB20, ZBTB4, ZDHHC11, ZDHHC11B, ZEB2, ZER1, ZFHX3, ZFHX4, ZHX2, ZMYND8, ZNF521, ZNF536, ZNF608, ZNF831

Study: PMID:32681824
